# CPC006 A375 6H-BRD-K37865504-10.0

Organism: Homo sapiens
Source: Enrichr library LINCS L1000 Chem Pert
Set type: genes differentially expressed after treatment with a drug or compound
Resource: https://clue.io/

Up-regulated or higher (10):
- TCERG1 (transcription elongation regulator 1)
- HSPH1 (heat shock protein family H (Hsp110) member 1)
- MTERF3 (mitochondrial transcription termination factor 3)
- MELK (maternal embryonic leucine zipper kinase)
- PHGDH (phosphoglycerate dehydrogenase)
- IGHM (immunoglobulin heavy constant mu)
- FFAR2 (free fatty acid receptor 2)
- DNAJB4 (DnaJ heat shock protein family (Hsp40) member B4)
- CLCN3 (Cl-/H+ antiporter 3)
- BIRC2 (baculoviral IAP repeat containing 2)

Down-regulated or lower (14):
CD55, BCL11A, AP1S1, FXYD5, TMEM97, ZNF83, ALDOA, AICDA, AKR1C1, CLEC1B, ZNF862, ZNF821, NPRL2, SOX11
